Organism: Homo sapiens
Source: Enrichr library LINCS L1000 Chem Pert
Set type: genes differentially expressed after treatment with a drug or compound
Resource: https://clue.io/

Up-regulated or higher (169):
AASS, ABCA4, ABCD3, ACVR1, ADCY2, ADCYAP1, ADH5, ALDOB, ANO1, ANO2, ANP32A, ANP32E, AOX1, APOE, ARHGAP35, ARIH2, ASIC2, ASRGL1, ATG12, ATP5MJ, ATP8A1, ATXN3, B9D2, C11orf71, CACNA1I,
CALU, CASP6, CBLL1, CCDC25, CCDC59, CCDC92, CCHCR1, CCL25, CCNA2, CCND1, CD24, CD40, CD55, CDC14A, CDC45, CDHR1, CDK5R1, CEP72, CETN1, CFH, CREB1, CREB3L1, CRYGC, CTTN, CYP4F11,
DACT1, DCAF10, DDB1, DFFB, DGAT1, DICER1, DNAH6, DNAJC6, DPF2, DPM2, DPT, DTL, EDA2R, EDDM3B, EGOT, EHD1, EHD2, EIF1AX, ERAL1, ERLIN1, FAIM, FBL, FERRY3, FLNA, FLT1,
FOXG1, FOXRED2, GABRB3, GADD45B, GHR, GHRHR, GNL2, GOLGA2, GPER1, GRN, GUF1, GULP1, HADHA, HEMK1, HHEX, HIGD1B, HLA-DMA, HNRNPA3, HOXB8, HSD17B11, IQGAP1, IRS4, ISYNA1, ITGBL1, JMJD7,
JPT2, JUN, KCNJ12, KIF2C, LOC100130354, LONP2, LOXL2, LSM14A, MARCKS, MBOAT7, MPC2, MVB12B, NCOA3, NFKBIA, NKAPD1, NOX4, NPR2, NQO2, NR4A3, NUP93, OAS1, PAX4, PCM1, PDE4DIP, PKP3,
PLCE1, PODXL, PPIL2, PPP1R14B, PPP2R5B, PRCP, PTGDR, PTPN21, PTPRC, RABL6, RAP1GAP, RBM15B, RFPL2, RFX1, RHOV, RNASEH2A, RNASET2, RPL31, RRP8, SKIC2, SLC2A6, SLC30A10, SLC38A7, SNCA, SOX11,
SPACA9, SPAG7, SPPL2B, SQLE, STK10, STXBP2, SYNGR3, TANK, TBC1D9, TBXA2R, TCF7L2, TCP11L1, TENT4A, TIMM44, TLCD3A, TMEM230, TMEM97, TOR1AIP1, ZNF132

Down-regulated or lower (124):
- ATXN7L1 (ataxin 7 like 1)
- HNRNPH2 (heterogeneous nuclear ribonucleoprotein H2)
- ZNF821 (zinc finger protein 821)
- AMD1 (adenosylmethionine decarboxylase 1)
- CYP1A2 (cytochrome P450 family 1 subfamily A member 2)
- TMEM242 (transmembrane protein 242)
- DENR (density regulated re-initiation and release factor)
- ME2 (malic enzyme 2)
- AMH (anti-Mullerian hormone)
- CDC14A (cell division cycle 14A)
- CD4 (CD4 molecule)
- DAXX (death domain associated protein)
- TIMM17B (translocase of inner mitochondrial membrane 17B)
- BAD (BCL2 associated agonist of cell death)
- FUBP1 (far upstream element binding protein 1)
- CD86 (CD86 molecule)
- IFRD2 (interferon related developmental regulator 2)
- CENPC (centromere protein C)
- PROS1 (protein S)
- GRAMD4 (GRAM domain containing 4)
- TNIP1 (TNFAIP3 interacting protein 1)
- FGF18 (fibroblast growth factor 18)
- CALM3 (calmodulin 3)
- FGFR2 (fibroblast growth factor receptor 2)
- C2CD2 (C2 calcium dependent domain containing 2)
- EGFR (epidermal growth factor receptor)
- CAPN6 (calpain 6)
- CMA1 (chymase 1)
- ZNF862 (zinc finger protein 862)
- ABCA8 (ATP binding cassette subfamily A member 8)
- DBN1 (drebrin 1)
- CNIH1 (cornichon family member 1)
- CAPRIN1 (cell cycle associated protein 1)
- ACSL5 (acyl-CoA synthetase long chain family member 5)
- DOK1 (docking protein 1)
- BDH1 (3-hydroxybutyrate dehydrogenase 1)
- NIBAN1 (niban apoptosis regulator 1)
- CPOX (coproporphyrinogen oxidase)
- RAI14 (retinoic acid induced 14)
- ACTB (actin beta)
- GPRC5B (G protein-coupled receptor class C group 5 member B)
- GRK3 (G protein-coupled receptor kinase 3)
- PSMG1 (proteasome assembly chaperone 1)
- BMP1 (bone morphogenetic protein 1)
- ALDOA (aldolase, fructose-bisphosphate A)
- PSME1 (proteasome activator subunit 1)
- APBA2 (amyloid beta precursor protein binding family A member 2)
- EED (embryonic ectoderm development)
- DUSP7 (dual specificity phosphatase 7)
- CSH1 (chorionic somatomammotropin hormone 1)
- ASB1 (ankyrin repeat and SOCS box containing 1)
- PIK3R3 (phosphoinositide-3-kinase regulatory subunit 3)
- ADAM5 (ADAM metallopeptidase domain 5 (pseudogene))
- HNRNPH3 (heterogeneous nuclear ribonucleoprotein H3)
- LAGE3 (L antigen family member 3)
- CABIN1 (calcineurin binding protein 1)
- GRB14 (growth factor receptor bound protein 14)
- ZMYM2 (zinc finger MYM-type containing 2)
- ASIC1 (acid sensing ion channel subunit 1)
- EIF3K (eukaryotic translation initiation factor 3 subunit K)
- DOCK2 (dedicator of cytokinesis 2)
- STAT5B (signal transducer and activator of transcription 5B)
- MSH6 (mutS homolog 6)
- DUSP3 (dual specificity phosphatase 3)
- AK4 (adenylate kinase 4)
- GNA11 (G protein subunit alpha 11)
- TARBP1 (tRNA guanosine 2 -O-methyltransferase TARBP1)
- CDKL5 (cyclin dependent kinase like 5)
- CHIC2 (cysteine rich hydrophobic domain 2)
- CAD (carbamoyl-phosphate synthetase 2, aspartate transcarbamylase, and dihydroorotase)
- CCT3 (chaperonin containing TCP1 subunit 3)
- CD14 (CD14 molecule)
- APOBEC3A (apolipoprotein B mRNA editing enzyme catalytic subunit 3A)
- MYL9 (myosin light chain 9)
- CR2 (complement C3d receptor 2)
- LILRB3 (leukocyte immunoglobulin like receptor B3)
- FKBP4 (FKBP prolyl isomerase 4)
- NUS1P3 (NUS1 pseudogene 3)
- CBLB (Cbl proto-oncogene B)
- DKC1 (dyskerin pseudouridine synthase 1)
- PRKACA (protein kinase cAMP-activated catalytic subunit alpha)
- CNOT4 (CCR4-NOT transcription complex subunit 4)
- RECK (reversion inducing cysteine rich protein with kazal motifs)
- FERMT2 (FERM domain containing kindlin 2)
- EVA1B (eva-1 homolog B)
- GGNBP2 (gametogenetin binding protein 2)
- IL16 (interleukin 16)
- CD177 (CD177 molecule)
- ASB9 (ankyrin repeat and SOCS box containing 9)
- GLRX3 (glutaredoxin 3)
- ARMCX6 (armadillo repeat containing X-linked 6)
- CENPA (centromere protein A)
- KCNK15 (potassium two pore domain channel subfamily K member 15)
- ATP6V1D (ATPase H+ transporting V1 subunit D)
- LSR (lipolysis stimulated lipoprotein receptor)
- FXYD6 (FXYD domain containing ion transport regulator 6)
- GATA2 (GATA binding protein 2)
- ARFIP1 (ARF interacting protein 1)
- EFCAB14 (EF-hand calcium binding domain 14)
- FN1 (fibronectin 1)
- PLEKHH3 (pleckstrin homology, MyTH4 and FERM domain containing H3)
- PSME2 (proteasome activator subunit 2)
- EML3 (EMAP like 3)
- CD80 (CD80 molecule)
- ANKRD36BP2 (ankyrin repeat domain 36B pseudogene 2)
- NGRN (neugrin, neurite outgrowth associated)
- CD3G (CD3 gamma subunit of T-cell receptor complex)
- DEGS1 (delta 4-desaturase, sphingolipid 1)
- SMNDC1 (survival motor neuron domain containing 1)
- CYP1A1 (cytochrome P450 family 1 subfamily A member 1)
- TLR4 (toll like receptor 4)
- CIB2 (calcium and integrin binding family member 2)
- PTK2 (protein tyrosine kinase 2)
- FBN2 (fibrillin 2)
- IGSF3 (immunoglobulin superfamily member 3)
- CDC16 (cell division cycle 16)
- AGFG1 (ArfGAP with FG repeats 1)
- FYN (FYN proto-oncogene, Src family tyrosine kinase)
- OXCT1 (3-oxoacid CoA-transferase 1)
- ZC2HC1C (zinc finger C2HC-type containing 1C)
- CDKL3 (cyclin dependent kinase like 3)
- PAICS (phosphoribosylaminoimidazole carboxylase and phosphoribosylaminoimidazolesuccinocarboxamide synthase)
- WNT6 (Wnt family member 6)
- CAPNS1 (calpain small subunit 1)

Gene list: CPC008 VCAP 24H-vu0418947-2-10.0
